# Interstrand Crosslinking Step 4: Translesion And DNA Synthesis And Ligation CHDI110

Organism: Homo sapiens
Source: Enrichr library HDSigDB Human 2021
Set type: gene signatures collected for Huntington's disease research
Resource: https://www.hdinhd.org/

Genes (10):
REV1, REV3L, POLN, POLB, MAD2L2, POLK, POLM, POLI, POLH, PCNA
